Parkinson's disease DOID-14330 human GSE7621 sample 940
Homo sapiens, Enrichr library Disease Perturbations from GEO

Study: GSE7621
Set type: genes differentially expressed in disease samples or models against controls
Resource: http://www.ncbi.nlm.nih.gov/geo/

Up-regulated or higher (235):
ACSL1, ACTB, ACTN4, ADIPOR2, AHSA1, AKR1C1, ALDOA, ALOX5AP, AMER2, ANLN, APOLD1, APP, ARHGAP21, ARL6IP5, ATF4, ATP1A3, ATP2A2, ATP2B1, AZGP1, BAG3, BANF1, BCL6, BMI1, C11orf96, C1QA,
C1QB, C1QC, C3, CA2, CALM1, CALM2, CAPN2, CD14, CD74, CDK2AP1, CDKN1B, CEBPB, CEBPD, CHI3L1, CLK1, CLSTN1, CLU, CNDP1, COLCA1, CPE, CPLX1, CPNE4, CPNE9, CREG1, CRH,
CRYAB, CSRP1, DBI, DCAF6, DDIT4, DDX17, DDX5, DNAJA1, DUSP1, EEF1A1P9, EFHD1, EIF1, EIF4A2, EPHX1, ERBIN, EVI2A, FAM107A, FAM221A, FCGR1BP, FKBP5, FOLR1, FTH1, FTH1P5, FTL, GABBR2,
GABRA1, GJA1, GPM6B, GPRC5B, H2AC6, H2AZ1, H3-3B, H3P6, H4C3, HERC2P9, HIF1A, HILPDA, HLA-A, HLA-DPA1, HLA-DRB1, HLA-DRB5, HPCAL1, HSP90AA1, HSPA1A, HSPA1B, HSPA2, HSPA8, HSPB1, HSPE1, HSPH1,
HTRA1, IFITM1, IFITM2, IFITM3, INPP5A, IPCEF1, IQGAP1, IRS2, ITGB8, JTB, KCTD12, KIT, KTN1, LAMP2, LAP3, LAPTM5, LGALS3, LHFPL3, LINC00844, LOC100505584, LOC728825, MAFF, MALAT1, MID1IP1, MKNK2,
MT-CO1, MT-CO2, MT-ND2, MT-ND3, MT-ND6, MT1E, MT1F, MT1G, MT1H, MT1HL1, MT1M, MT1X, MT2A, MT3, MTPN, NACA4P, NDRG1, NEAT1, NELL2, NFKBIA, NPTX2, NRCAM, NRN1, NTNG1, OIP5-AS1,
OPCML, PABPC1, PABPC3, PCDH9, PCP4, PDCD10, PDP1, PKD1P1, PLP1, PNPT1, PNRC1, PPA1, PPM1B, PPP1CC, PPP3CA, PTGES3, PTMA, PTPN3, PTTG1IP, PVALB, QDPR, RAPGEF4, RASD1, RBFOX1, RELN,
RGCC, RGS16, RIMS3, RPH3A, RPL19, RPL23A, RPL37A, RPS16, RPS2, RPS3, RPS3A, RPS6, RPS7, RPS8, S100A6, S100A8, SCHIP1, SCN1B, SELENOP, SERPINA3, SGK1, SH3GL2, SHANK3, SHISA6, SHISAL1,
SHOX2, SLAIN1, SLC17A6, SLC24A2, SLC24A3, SLC38A2, SNX3, SPOCK1, SPP1, SRGN, STARD7, STK24, STOM, SUN2, SYNPR, TCF7L2, TIAM1, TMSB10, TMT1A, TPD52L1, TPT1, TSC22D1, TSPAN7, TUBB4A, UBC,
UBL3, USP31, USP54, VSIG4, VSNL1, YBX1, ZBTB18, ZFP36, ZIC1, ZIC2

Down-regulated or lower (365):
ACTG1, ACTR10, ADAP1, AGT, ALDH1A1, ALDH2, ALDH9A1, ANAPC13, ANP32B, APLNR, APLP1, APOC1, APOD, APOE, ARF3, ARLN, ARMCX2, ASRGL1, ATP1A2, ATP1B1, ATP5F1A, ATP5F1E, ATP5ME, ATP5MK, ATP6V0E2,
ATP6V1B2, BAALC, BASP1, BCAS2, BCAT1, BEX1, BEX2, BEX3, BEX5, BLCAP, BLOC1S2, BSCL2, C1orf122, CADPS, CADPS2, CALB2, CALY, CAMLG, CAPN3, CARNS1, CBLN1, CCDC92, CD63, CERCAM, CHCHD2,
CHGB, CIRBP, CISD1, CLIP3, CMTM5, CNP, COA3, COPG2IT1, COX4I1, COX6A1, COX6B1, COX6C, COX7A2, COX7B, COX7C, COXFA4, CPLX2, CST3, CYB5R3, DAAM2, DBNDD2, DCLK1, DCTN6, DDC, DDHD2,
DHCR24, DNAJC6, DOK6, DSTN, DTX4, DYNC1I1, DYNC1I2, DYNC1LI2, DYNLL1, DYNLT3, EEF1A2, EEF2, EIF3CL, ELAVL2, EN1, ENHO, ENOPH1, EPDR1, EPS15, ERC2, ERH, ERMN, ETNPPL, EXOC6B, FABP5,
FAU, FBXO7, FEZ1, FGF13, FGFR3, FIS1, GABRB1, GAPDH, GBE1, GDF1, GET1, GLDN, GLUD1, GNG10, GNG3, GOLGA8H, GPR26, GPX3, GPX4, GYG1, HADHB, HBA1, HBB, HDDC2, HDHD2,
HHATL, HIGD1A, HK1, HMGN2, HMGN3, HNRNPA1, HNRNPA3, IARS1, INA, ISCU, ITM2C, KANK4, KCNJ6, KIF21A, KIFAP3, KLHL1, LAMTOR1, LANCL1, LDHA, LGALS1, LGALS3BP, LINC00294, LMO3, LOC100129361, LOC100506725,
LOC100507620, MAG, MAGED1, MAL, MAP1A, MAP1LC3A, MAP2, MARCKSL1, MEA1, MEST, MFSD6, MGST3, MIF, MIR9-1HG, MLLT11, MOBP, MOG, MRFAP1, MT-ATP6, MT-CO3, MYG1, MZT2A, NAP1L3, NAP1L5, NAPB,
NAXE, NCKAP1, NDRG2, NDRG4, NDUFA1, NDUFA13, NDUFA3, NDUFA5, NDUFAB1, NDUFB1, NDUFB9, NDUFS5, NDUFV2, NEDD8, NEFH, NEFL, NGRN, NICOL1, NME1, NME7, NORAD, NPTN, NRBP2, NSF, NTSR2,
NUCKS1, OAT, OMG, OPALIN, OPTN, PAIP2B, PAQR6, PARK7, PBX1, PCBP4, PCMT1, PDZD11, PEA15, PEG10, PFDN2, PFDN5, PFN2, PGM2L1, PGRMC1, PIN1, PINK1, PJA2, PLD3, PLEKHH1, PLS3,
PMP2, PNMA8A, POLR2I, POMP, PPP1R14A, PRKAR2B, PRXL2B, PSD2, PSMC5, PSMD14, PSMD4, PTGDS, PTN, PTP4A2, PTS, RAB1A, RAB6A, RALYL, RASSF2, RCAN2, REEP1, RET, RFK, RGS4, RGS5,
RNASEK, ROGDI, RPL11, RPL13AP6, RPL21, RPL24, RPL26, RPL27, RPL27A, RPL30, RPL34, RPL35, RPL39, RPL41, RPS12, RPS18, RPS25, RPS27, RPS5, RPS9, RPSA, RTL8C, RTN1, RTN3, RTN4,
S100A1, S100A13, S100B, SAP18, SATB1, SBDS, SCD, SCG2, SCG5, SCOC, SCRN1, SDC4, SEC62, SELENOW, SEMA4D, SEPTIN7, SERINC1, SERPINI1, SH3GL3, SLC10A4, SLC18A2, SLC1A2, SLC25A3, SLC25A6, SLC35F1,
SLC6A1, SLC6A3, SLC9A6, SMIM10L2B, SNCA, SNRPD2, SOD1, SOX2-OT, SPARCL1, SPCS1, SRP9, SST, STARD3NL, STMN2, STX12, SV2A, SV2C, SYNGR3, SYT1, SYT4, TAC1, TALDO1, TBCA, TBCB, TCEAL3,
TCEAL7, TERF2IP, TH, TMEM125, TMEM178A, TMEM230, TMEM255A, TMEM35A, TMEM59, TMSB4X, TNFRSF21, TP53INP2, TRAK2, TSPAN13, TSR2, TUB, TUBA1A, TUBA1B, TUBA1C, TUBB, TUBB2A, TUBB2B, TUBB3, TUBB4B, UBB,
UBE2Q2, UCHL1, UFC1, UNC13C, UQCR11, UQCRQ, USP11, VAT1, VAT1L, VBP1, VDAC3, VPS35, WASF3, WSB2, YWHAG
